Gene set: ITPRIPL1
Species: Homo sapiens
Database: Harmonizome dataset LINCS L1000 CMAP CRISPR Knockout Consensus Signatures
Description: inositol 1,4,5-trisphosphate receptor interacting protein-like 1.  (NCBI Entrez Gene Database, 150771)
Link: https://ncbi.nlm.nih.gov/gene/150771
Set type: gene perturbation
Association: gene-gene associations by differential expression of gene A following perturbation of gene B
Measurement: gene expression by L1000 assay

Increased expression (250):
LTF, RGCC, CXCL8, ANXA1, ANXA3, TACSTD2, DEFB1, LCN2, CX3CL1, GPRC5A, CAMK2N1, ALOX5, KRT5, KRT14, GABRP, DKK1, MT1X, MAL, AREG, ATF3, FOXG1, WIF1, CD9, SIRT3, SLPI,
GNAS, S100A10, CYP4B1, SPRR3, OXA1L, UCP2, ID3, CAV2, TNFAIP3, ALOX5AP, RCAN1, TCN1, CD74, CNOT4, YBX3, CDKN1A, MMD, LAMC2, H2AC6, GPM6B, INHBA, GOLT1B, PLAUR, HBEGF, STEAP1,
EVI2A, CD55, RNASET2, ASNS, HSPD1, MS4A3, ISG20, ALDH1A3, KRT17, H2BC5, YPEL5, KRT13, RGS10, ZFP36L2, VTCN1, S100A2, S100A8, DNAJB9, HEY1, KLK10, CEACAM1, MMP10, BPGM, RARRES1, CEACAM8,
PDP1, ATP6V1D, PDE4B, AP3S1, SLC2A5, CDK14, LAMP3, GAPDH, CCL20, S100A12, GPR137B, IGFBP2, GDI2, SLC6A14, HSPH1, ELANE, SLC5A6, MAOB, NCF2, KRT15, TMEM243, MAPK1, CNTN1, CHD7, CLEC5A,
IL27RA, RELB, ERGIC2, TGIF1, MMP8, DHRS3, EMP1, WFDC2, BBOX1, ZYX, DAZAP2, EGR2, NUDT4, CDC42SE1, SLC7A11, MT1HL1, SLC4A1, ANXA11, CSTA, MET, CFI, UFC1, LINC00623, UBE2E3, YWHAZ,
ANO1, MSX1, PMAIP1, CAPN3, OPRPN, CA2, XIC, ZBED2, MAP1LC3B, SET, PRTN3, ANXA2P2, PTHLH, ZNF277, RUBCNL, NPC2, CSRP3, UBE2H, TAF10, SH3GLB1, CARMIL1, PLBD1, MT1G, G0S2, PI3,
MT2A, MPO, SLC2A3, ALDH5A1, KPNA4, SLC18A1, ARAP2, LBH, FKBP1A, BTG3, CDC42, CRABP2, EIF5, PRAME, WIPI1, C1orf54, TP63, PRPF4, CRK, OGA, PENK, FXYD5, MICB, PMEPA1, TP53I3,
EXOC5, OLFM4, JPT1, TRIM22, S100A11, SLC31A2, PDCD4, TGFBR2, KLHL24, RDX, ALCAM, BCAT1, FOXO1, TM6SF1, ZNF195, DEFA4, ARID4A, CTSB, S100A9, CEMIP, AK4, ISG15, FDX1, PRSS21, AQP9,
RPP38, KLF7, NCAN, MYO1C, KMO, MT1F, PLCB1, PCDH9, TIGAR, EPN2, REEP5, NLRP2, VAMP8, RGS20, ODAM, FERRY3, SORL1, DIP2C, IL1RN, ETHE1, VEGFA, PHLDA1, BACH2, DHRS9, MT1H,
ARG2, SMURF2, DCBLD2, AKAP12, PPP1R16B, ARMCX3, INHBB, AGPS, MX1, CLNS1A, MYO5A, DNMBP, PPP6C, PRKRA, APEX1, ELAVL1, KLF9, SP100, CCR7, STC2, SRRD, ITGA2, COX7A2L, IVNS1ABP, MRPL40

Decreased expression (250):
MAP7, SSBP2, DNAJA3, CXCL14, SPINK2, NPY1R, TOX3, CDCA4, TSPAN4, AKR7A2, PDGFRA, HOPX, PTPRN2, INSM1, KCNE4, ENPP1, RET, AGTR1, PMP22, CGA, DLK1, LDOC1, HPGD, AKR7A3, CD320,
DNAJC12, NTS, SELENOP, PDGFRL, RGS5, AGR2, IMPA2, BEX1, SFRP1, TSPAN13, VCAM1, CCL19, NID2, CLU, ENPP2, CD36, PHACTR2, BASP1, RHOBTB3, SERPINE2, PLXNC1, HMGCS1, KANK2, ANGPT1, REEP1,
ETS2, ACADVL, PRUNE2, SLC29A1, RTN2, CLGN, FAM30A, GAS1, RNASE1, CHGA, RCAN2, PDZRN3, KDM5D, SKIC3, AKT1, MAST4, PLXNA2, HSD17B2, GRIA2, SEPTIN10, FGL2, SLC27A2, LGR4, KANK1, COLEC12,
PTP4A3, DEGS1, PRDX4, FGFR3, DYNLL1, KAZN, CFH, IFRD2, GUCY1A1, CPE, TFPI, DACH1, CXCL12, GPX3, CHGB, DNMT3B, ITPR3, KCND3, CST3, CYB5A, SLIT2, MTCL1, RAPSN, LGR5, STK26,
PCSK1, SLC44A4, TFF1, SCGB1D2, BCAT2, SRC, ACTN4, ELK3, AHR, PLAGL1, EPB41L3, TNS3, ADAMDEC1, SKIC2, APLP2, EML3, CTSD, SPART, PBX3, MRPS30, LY6E, PDLIM3, MLLT3, GUSBP3, RABAC1,
PLD3, TENT5A, SUV39H1, DPYSL2, KCNK3, AHNAK2, INSIG1, ADAM28, P4HTM, TFF3, ZBTB20, SPAG16, PDHX, EPHB3, EPHB2, GGT1, DCN, LIN28A, COL3A1, C2CD5, FADS1, DAPK1, PLXNB2, CXCL9, MEIS1,
DPM3, NEAT1, KCNK5, SLC39A6, SPARC, FBLN2, RTN1, MGLL, MBL2, LSS, PACSIN2, ACOX2, CPB1, CACNA2D2, AZGP1, SCGB2A2, HSPB8, PDLIM2, NANOG, COG7, CEACAM5, PDK3, STUB1, LOXL1, MAP3K5,
UBA2, DHCR24, TIMP3, SPRY1, RAB3B, PDGFD, EPS15, MGST2, LUM, SOWAHC, KCNS3, FANCL, CPVL, TSPAN12, TXNIP, CILP, NR2F6, QKI, GALNT7, DHCR7, MFAP5, LMNB2, COL15A1, PLAT, MEN1,
TLE2, CTBP2, NPIPB3, GGTLC1, ESR1, NOVA1, SMYD3, CENPM, ATP8B1, SYNE1, COL6A2, ADRA2A, EIF1AY, PTP4A2, RPS6KA5, VPS13A, ELAC2, GUCY1B1, NR2F2, SCGN, LMNA, TGFBR3, IL20RA, STK25, GTSE1,
TBC1D9, EEF1A2, PLA2G2A, PLEKHF2, SDF4, NPR3, DHFR, VANGL1, MYCN, GNG12, AP1M2, CCL8, GUSB, KRT2, COMP, GJA1, REPS2, C1R, GLS, FBXW12, WEE1, AMD1, PGRMC2, DICER1, CDH11
